# LDLRAP1

Organism: Homo sapiens
Source: Harmonizome dataset CM4AI KOLF21J CRISPRi Gene Perturbation Atlas
Set type: gene perturbation
Association: gene-gene perturbation associations by differential expression of gene A following perturbation of gene B
Measurement: gene expression by RNA-seq

low density lipoprotein receptor adaptor protein 1. The protein encoded by this gene is a cytosolic protein which contains a phosphotyrosine binding (PTD) domain. The PTD domain has been found to interact with the cytoplasmic tail of the LDL receptor. Mutations in this gene lead to LDL receptor malfunction and cause the disorder autosomal recessive hypercholesterolaemia. [provided by RefSeq, Jul 2008] (NCBI Entrez Gene Database, 26119)

Increased expression (220):
PCDHB11 ENTHD1 TMEM176B HCRTR1 MAGEA6 CELA3A TNFSF14 RRAD CYP4A11 PI16 CTRC COLEC10 PCDHB12 DMP1 ACR CFHR4 SLFN11 LY86 PDE6C SLC6A4 OSR2 KCNJ9 FETUB TDRD9 HEPACAM2
NPIPA8 KRT78 MYL4 SPON2 PRDM8 EPHB3 ADAMTSL5 CYP4F12 GCKR LILRB3 LILRB5 ASB10 DIRAS2 SHCBP1L ALPK2 LYNX1 UNC45B TECTB ITK LOC114841035 CFAP157 CBLIF FAM237B SEPTIN14 PTH1R
PROP1 OR1R1 SCEL FREY1 CHCT1 TUBB8B TEKTL1 PNMA6F WASL-DT NOTCH2NLB GNG5B SPAAR LHFPL7 ACP4 MGAT4D ACER1 KRT86 SLAMF6 SH3TC2 PDE1B GDF10 TLR6 IL4 SIM2 UROC1
IL1R2 TAS1R1 ZNF683 KRT81 TNFSF8 CYLC2 C10orf53 ZNF441 GATA1 CSAG1 MSGN1 HPR RAD51AP2 HUS1B IL36R TRIM50 ACKR1 PLGLB2 ACTR3C P2RY13 GPBAR1 GRAPL LRRC38 DRD5 LYZL2
STMND1 TMIGD3 C16orf78 KCNK3 HHATL CDHR4 WFDC6 GAL3ST2 GOLGA6A PLA2G4E ZNF474 FOSB IL12A APOC4 DHRS7C PPP1R3A NR2F1 B4GALNT1 GOLGA8K LYZ SLC38A8 CYTH4 ALDH3A1 NPY2R ESPNL
GPT CLEC18A PRSS21 KRTAP12-1 EOMES OTOP2 ARL13A DMRTA2 VWA7 DSC1 ANXA8 COMP BANF2 TEKT2 OR4M2 ICAM2 RNF225 OR52N4 P2RX3 PCDHGA11 BEST1 EMP1 TADA3 PLEKHB2 TNFRSF6B
SORCS1 C2orf15 C19orf44 LASP1 NMB ERAP1 ADAM28 RCCD1 RNF169 RCAN1 PCLO MSANTD7 FBXL6 SLMAP RRM1 PLIN4 OTOF CFAP74 COL20A1 SYPL2 ITIH2 ECE2 LRRC63 GRM6 LDOC1
GRAMD1C ZNF844 ZFP82 ZCCHC8 RRS1 PCDH10 ZNRF3 RPRML PLEKHA2 TUT4 MAP3K19 NCBP2AS2 SLC50A1 HERC2 GNA15 ZBTB49 CD74 GDF11 NOS1AP ARHGEF9 ZNF723 ETNK1 PCNT DHX32 PANX1
PDZD7 ACADM MYO1B PPT1 PTH2R ATP6V1E1 ZNF462 GPRC5C BICDL2 EXOC4 FRAT1 TUSC3 AOAH BORA DDB2 NHEJ1 FBXL4 FRA10AC1 ARHGEF28 YJEFN3

Decreased expression (97):
- GLYATL1B (glycine-N-acyltransferase like 1B)
- TLDC2 (TBC/LysM-associated domain containing 2)
- DCST1 (DC-STAMP domain containing 1)
- GREM2 (gremlin 2, DAN family BMP antagonist)
- FRMPD1 (FERM and PDZ domain containing 1)
- SLC34A2 (solute carrier family 34 member 2)
- DEFB134 (defensin beta 134)
- ANKRD33 (ankyrin repeat domain 33)
- PCDHGB1 (protocadherin gamma subfamily B, 1)
- NOG (noggin)
- SLC22A9 (solute carrier family 22 member 9)
- HIC1 (HIC ZBTB transcriptional repressor 1)
- CSNK2A3 (casein kinase 2 alpha 3)
- APOBEC3H (apolipoprotein B mRNA editing enzyme catalytic subunit 3H)
- OSTN (osteocrin)
- CAPN14 (calpain 14)
- SLC22A8 (solute carrier family 22 member 8)
- STKLD1 (serine/threonine kinase like domain containing 1)
- PLIN2 (perilipin 2)
- LBP (lipopolysaccharide binding protein)
- PTGER3 (prostaglandin E receptor 3)
- OXT (oxytocin/neurophysin I prepropeptide)
- THTPA (thiamine triphosphatase)
- VWA3A (von Willebrand factor A domain containing 3A)
- ALOXE3 (arachidonate epidermal lipoxygenase 3)
- KCNA1 (potassium voltage-gated channel subfamily A member 1)
- SIAH3 (siah E3 ubiquitin protein ligase family member 3)
- CATIP (ciliogenesis associated TTC17 interacting protein)
- FBXL22 (F-box and leucine rich repeat protein 22)
- KLK5 (kallikrein related peptidase 5)
- TTC22 (tetratricopeptide repeat domain 22)
- TRAK2 (trafficking kinesin protein 2)
- ZNF221 (zinc finger protein 221)
- CNTD1 (cyclin N-terminal domain containing 1)
- SELENOT (selenoprotein T)
- CCDC90B (coiled-coil domain containing 90B)
- MRPL1 (mitochondrial ribosomal protein L1)
- LRFN1 (leucine rich repeat and fibronectin type III domain containing 1)
- UTP15 (UTP15 small subunit processome component)
- CCDC22 (CCC complex scaffolding subunit CCDC22)
- FBP1 (fructose-bisphosphatase 1)
- ATP7A (ATPase copper transporting alpha)
- TGFB2 (transforming growth factor beta 2)
- POMT2 (protein O-mannosyltransferase 2)
- SLIT1 (slit guidance ligand 1)
- POLDIP2 (DNA polymerase delta interacting protein 2)
- PARD3B (par-3 family cell polarity regulator beta)
- ARL4D (ARF like GTPase 4D)
- ARHGAP35 (Rho GTPase activating protein 35)
- MAPKAPK2 (MAPK activated protein kinase 2)
- DNAJC12 (DnaJ heat shock protein family (Hsp40) member C12)
- PDLIM5 (PDZ and LIM domain 5)
- LIPG (lipase G, endothelial type)
- TMEM231 (transmembrane protein 231)
- CGAS (cyclic GMP-AMP synthase)
- PSPH (phosphoserine phosphatase)
- CACNB2 (calcium voltage-gated channel auxiliary subunit beta 2)
- PPP1R12A (protein phosphatase 1 regulatory subunit 12A)
- PHGDH (phosphoglycerate dehydrogenase)
- MTX2 (metaxin 2)
- PHF20 (PHD finger protein 20)
- BMP6 (bone morphogenetic protein 6)
- RLIM (ring finger protein, LIM domain interacting)
- AZU1 (azurocidin 1)
- NLN (neurolysin)
- SLC23A1 (solute carrier family 23 member 1)
- OR2A5 (olfactory receptor family 2 subfamily A member 5)
- NECTIN4 (nectin cell adhesion molecule 4)
- LDHD (lactate dehydrogenase D)
- C11orf86 (chromosome 11 open reading frame 86)
- SLC75A1 (solute carrier family 75 member 1)
- SON (SON DNA and RNA binding protein)
- PDCD7 (programmed cell death 7)
- HNRNPR (heterogeneous nuclear ribonucleoprotein R)
- REEP2 (receptor accessory protein 2)
- TRIM62 (tripartite motif containing 62)
- STX18 (syntaxin 18)
- TSSK6 (testis specific serine kinase 6)
- MMP28 (matrix metallopeptidase 28)
- UNC93A (unc-93 homolog A)
- IDUA (alpha-L-iduronidase)
- SLC25A36 (solute carrier family 25 member 36)
- RTN2 (reticulon 2)
- PRR7 (proline rich 7, synaptic)
- TTC21B (tetratricopeptide repeat domain 21B)
- GRB7 (growth factor receptor bound protein 7)
- PRDX6 (peroxiredoxin 6)
- SLC8A2 (solute carrier family 8 member A2)
- SGK2 (serum/glucocorticoid regulated kinase 2)
- ACO2 (aconitase 2)
- PHB2 (prohibitin 2)
- CEP192 (centrosomal protein 192)
- FRMD8 (FERM domain containing 8)
- FZD3 (frizzled class receptor 3)
- OTUD7B (OTU deubiquitinase 7B)
- AASS (aminoadipate-semialdehyde synthase)
- ZNF880 (zinc finger protein 880)
